# Increased/decreased drug resistance in A-549, JQ1 1 µM

Organism: Homo sapiens
Source: BioGRID ORCS
Library: GECKO v2 (CRISPRn, knockout, Cas9)
Format: Pool, positive and negative selection
Genes scored: 3558
Analysis: MAGeCK-MLE
Hit criterion: Score.2 (FDR) < 0.05
Study: Gobbi G (2019), PMID 31406246

Authors screened for genes whose loss conferred resistance (positive beta score) or sensitivity (negative beta score) to JQ1

Hits (3556):
TRAPPC11, SOD1, SBNO1, TBC1D3H, MED14, CSNK2B, MIR548I3, CSTF1, TAF11, ALG2, ELP3, POLR3H, CSTF3, ATP2A2, YARS1, PRR5-ARHGAP8, CDC16, GOLGA6L22, DDX56, CENPM, CDS2, FARSB, POTEM, PTGES3L-AARSD1, UBE2J2,
ALDOA, ELP1, PMPCA, SKP1, NELFB, SRP14, RABGGTB, IARS2, YBX1, EIF2B2, TBCA, HEMK2, COPS2, DPAGT1, H3C15, MIR6165, PKMYT1, KNL1, VCP, NELFA, NAA25, SS18L2, PLK1, SNRNP27, SPC25,
CCNK, SINHCAF, SRP72, VARS1, ANAPC11, KIF11, EIF2S3, DHX9, RAD51D, PPP4C, DDX39B, GTF2E2, FARSA, NUP155, RAD9A, MAD2L2, SEM1, WDR44, TP53RK, TEDC1, SAP18, MIR4516, TXN, GFER, RBX1,
MIR6127, SNRNP35, USP17L5, GINS2, INTS8, NUBP2, ANAPC5, BRF1, RPA3, RBM17, CHEK1, NUP153, TUBGCP4, TAF2, RPS11, CWC25, TBCD, COPS4, SYNGR2, SRP54, POLE2, TPX2, COL5A1, EXOSC10, MED30,
CAPZB, PCBP2, SRPRA, RFC3, LARS1, HNRNPU, ANKRD20A3P, TTC27, TRAPPC4, ARGLU1, EIF3E, AFG3L2, QARS1, STT3B, OXER1, SF3B1, TOP3A, ADGRG1, MEF2C, UBL5, TARS1, USP7, NFS1, RIMBP3C, BCL2L2-PABPN1,
POLR2C, KLF16, TBP, MYO10, E4F1, ANAPC4, CTDP1, CLN6, ARL2, SMC2, DNMT3B, CUL1, CCT8, EML4, NPM1, CWC15, PPP4R2, DHX33, PSMB1, PPIL4, SNRNP48, STX4, EIF3J, MYH9, ERCC3,
THOC3, BLTP2, MCM3AP, MIR4435-2, MRPL34, CIAO2B, NUS1, BAP1, PSMC1, TMCO6, SAMD4B, PAK4, CCT2, KPNB1, ITGAL, MCM5, ATP5PB, EIF3I, PCF11, ZNF580, COPS8, FERMT2, CTU2, TRNT1, CDK11A,
POLR3E, LRRC24, DDX1, PCDHA13, SMARCA5, USO1, VCF1, JMJD6, SNRPC, LGI4, MLST8, PSMG4, MED8, DUT, RTCB, TYMS, GTF3C4, GRPEL1, KIF20B, CDCA8, VEZT, IGFLR1, TAF3, CLN3, SF1,
PSMC3, SEC13, ING3, MIR5001, SPDL1, MIR6511B2, DGCR8, SUDS3, HSPE1, CRYGC, COXFA4L2, EIF1, CHMP7, TDP2, CRCP, BIVM-ERCC5, SPOUT1, PET100, GINS3, FOXC2, FCF1, DDX6, ELANE, MIR3159, SCO2,
ARFRP1, CCT4, POLR1B, CIDEB, ORC6, NAA50, BAGE2, XPO5, HARS1, SYMPK, HUS1, LY75-CD302, EIF1AD, MEN1, TNS3, ATP13A1, SARDH, YY1, FNTA, PSMD3, ZNF575, SMU1, PSMG1, POLR1G, MAPKAP1,
SCGB1C2, AIRIM, EIF2B5, LRG1, ADAT3, TAC4, CHMP1A, EWSR1, MIOS, CCNA2, RBM39, ARHGAP11A, WDR33, AKAP13, FAU, CYFIP1, CACNG5, PUF60, TCAP, BRPF1, UTP15, RPL24, EIF2S1, PSMB4, SNRNP40,
CRK, ABCB7, XRCC2, TOP1MT, UBE2M, GTF2A2, RCVRN, GUK1, H2AX, DENR, FOXA2, SRBD1, ADM5, GATA5, MOCS3, CEP97, GPN2, MPI, PPY, BDP1, RNMT, THOC7, FURIN, ARMC7, SMNDC1,
SNU13, ARHGEF18, RPS28, CHST6, LSM7, POLR1E, SFPQ, DDX59, TTI2, XRCC6, TRIM49B, EXOSC2, DDX19B, RSL1D1, SYNCRIP, MSTO1, TMEM11, PDCD2, WDR82, ELP6, CPSF2, SNAPC2, TP53INP2, RGPD5, HEATR1,
UPF1, NOB1, EIF3H, MRM2, CEBPZ, MYC, IGBP1, TMA16, SAE1, GOLGA6L10, BRF2, CHRFAM7A, CAD, AP3B2, FAM3A, PRNP, FOXA1, MIR4538, FKBP1A, RPL3, UBE3D, PYROXD1, AFMID, TM2D1, NAT10,
USP5, MIR3156-2, DDX47, MIR3654, RPL38, NSL1, MFN2, RRP9, RUSC1, HOMEZ, TOP2A, NBPF1, SEC61B, IGSF23, EIF4A3, FMO5, SPTSSA, SLC6A16, PSMB3, LSM11, RIOK2, POLD1, MRPS7, PCDHA4, POLR2L,
OR2A4, POLR3C, MIR1184-3, GINS4, CEP85, PSMA3, MTHFD2, MTG2, SF3A2, MZT1, NFYB, ALG13, PLK4, POU2F1, PDAP1, NIN, INTS6, KLK6, CXXC1, HCFC1R1, TIMP2, ATP5MF, TEDC2, TIMM23, GLI2,
CCL17, UBE2I, PAK2, RBMX2, STX6, UBA1, MRPL4, NOP2, AGXT2, RRAGA, CHAF1B, GALNT9, DHX15, RPL13A, POTEF, NUP62, EIF2B3, MIR6879, ZP1, PTK6, TMEM235, MIB1, ACTG1, POLD3, DCLRE1B,
EEF2, ENTREP2, PSMC4, KLHL36, MDH1B, OR9I1, TRERF1, GINS1, OR4M2, CPXM1, KCNE3, PACS2, CCDC47, CDAN1, CEP192, LGALS7B, TAF5, PPA2, OR4C3, MYO1E, TAF1B, TBC1D10B, PRR22, TRMT6, MIR526A2,
YKT6, UTP14A, KIF14, KRTCAP2, USP17L13, ZNF782, NUP205, BAZ2B, CPSF3, CD300LF, RPS23, MYD88, RBBP6, PCED1B, BFSP1, CTSH, COG3, MCM4, CENPW, GAREM2, TSR1, ELAC2, RANGAP1, RPS24, GARRE1,
RPP38, PTTG1, SEPSECS, PAK1IP1, RBMY1J, PSMD6, GTF2H2, BRD2, MIR6890, CKS1B, CDY1B, TMOD4, TUBGCP6, SNUPN, KCNK13, MTOR, VSIG10, BRCA1, VAX2, MIR3156-1, PPM1G, MIR297, GNL3, CCT3, DAD1,
RBMY1D, TUBA1B, ZNF324, CRYGD, LHFPL4, SHQ1, SLC28A1, ALG9, SLC7A6OS, HJURP, CAST, SRSF10, RRP36, SEH1L, PSMG2, MIR151A, TAF1C, BRD1, IKBKE, SERPINH1, LIMS4, RPL37, DCAF1, SASS6, ZNF71,
MNAT1, COQ6, WDR26, CIRBP, NBR1, TRAIP, HSP90B1, AURKA, RRH, COLEC12, DEFA4, SLC6A4, SGSM2, NFIL3, STT3A, POLR3A, TMEM223, ZBTB17, PRMT1, BRI3, GABPA, MT1F, BANF1, MIR6783, EIF4G1,
SVOPL, POTEI, NOTCH2NLA, SSRP1, SEC14L5, BCLAF1, MIR146B, TTYH2, NOL12, SHISA4, EEF1E1, MIR6510, GPN3, SIRT1, HSPE1-MOB4, DBR1, ALG14, IMP4, MXRA8, MIR31, SDCBP2, MIR6821, PAF1, DCTN3, PMM2,
DAP3, FIP1L1, MKS1, DLX4, NXPH4, SAFB2, ATP2C2, ZNF274, ENDOV, HYPK, PPP2R1A, PSTK, MTMR10, LARP1, NELFCD, RPL34, EIF2D, UBE2Q2, NCAPG, CIAO1, RBMX, GLE1, MIR939, MARCHF5, RBM19,
TIRAP, RPS19, USPL1, ARMH3, PIH1D1, INPP5F, PEBP1, BCL9L, ZBTB11, NUP58, PPP1R11, PSMA5, TRAPPC5, RPL13, HOXA11, PPM1D, CLEC18C, IGF2BP1, BCAS2, CSK, ARHGDIG, NTSR1, CLASRP, SPCS3, DDX18,
TUBB, CNTNAP3, ZNF407, SNRPA, HNRNPR, GPD1, VEZF1, ITGAV, XRCC5, TMSB10, RPN2, GLI4, ALDH2, UFD1, ITPRIPL1, DSCAML1, MMS22L, HTRA2, LETM1, IMPDH2, CUEDC2, MRPS18C, TRAPPC8, PPAN, PRIM2,
SSB, REV3L, PDRG1, PDE4DIP, GPX4, RNGTT, THAP12, RFC5, MIR3180-1, H2BC21, SACK1D, SIAH1, SUMO2, SCRT2, MIR1199, NCAPG2, ARIH1, MIR671, CDIPT, ZNF225, INMT, SFTPD, EEF1B2, ADO, INTS5,
SCN8A, EXTL1, COA5, TSNAXIP1, CENATAC, RARS2, RTF2, PSMC5, OVCA2, ACADL, ECHDC3, LONP1, RBM22, HYOU1, NEDD8, ANKLE2, MIR4672, ARHGEF28, LINC03124, SRP9, PSMC3IP, GLIPR1, MIR6804, MIR4446, GTF2H3,
ISL1, NLE1, TGIF2-RAB5IF, PDHA1, NOP10, TUBGCP3, PCYT2, MICOS10, XAB2, ARHGAP11B, PGAM1, GTPBP4, NUP88, DEK, IARS1, VPS25, SOX10, DICER1, DTYMK, CCNF, NOP14, CRACR2B, TOMM40, SPAG11B, PKN2,
CDK12, MAML1, SPRING1, MYO18A, EXOSC1, DNMT1, CLNS1A, PCDHB5, KRTAP4-8, EVI5L, RAPGEF6, TRIM54, MOGS, NCF4, DNAJA3, SPEN, ZDHHC21, ASAH1, MIR378A, PRM2, FDX2, ARR3, MIR6792, SH3RF2, TCTN2,
MCM2, KRAS, CCL1, NASP, ZYX, LYPD4, GATAD2A, PTPN11, VPS11, CFAP298, NUDC, HCFC1, VSX2, CDC26, AK3, TNNI3, PSMD11, FBXO46, CCDC112, IFITM3, DCTN6, CILK1, 100616298, PHF6, ENO1,
PKIG, PSMB7, POLR3B, TMEM120B, KRTAP4-2, DUSP1, TEFM, FKBPL, HNRNPK, ZCCHC10, MTRNR2L2, EIF4A1, KMT2A, FBXO22, LBX2, FUT6, PRIM1, TIPE3, GFM1, WNT7A, DOLK, VKORC1L1, COPA, CFAP99, SUN1,
MUC1, SAFB, ATP5PO, TMC8, INTS12, PAM16, EPHA4, PLA2G15, IRS1, MPDU1, CACNG4, MIR6869, TRAPPC3, TAPT1, LEO1, EXOSC6, SIGLEC11, MDC1, SOCS3, SRP68, GTF2A1, DRGX, OR10H4, ZNF783, SF3B5,
MED17, KIF18B, AS3MT, RTRAF, NUP133, SPAG9, PNKP, RTTN, GPS1, PAX5, MIR1260A, CUL2, ITGA2B, FBXO39, CHST3, CGRRF1, ZNF800, RCC1, ATG4C, UBE2O, TSR3, RHOBTB3, GIPR, PSMD7, SNCG,
RAPGEFL1, PUM3, ISM1, DDX42, SIRT7, SKOR1, DNLZ, KATNB1, HSD17B7, MRPL9, ZBTB35, CNTNAP1, PINLYP, MIR7-3, KIF1C, MIR8069-1, DYRK1A, DNAI1, MIR6880, ZBED2, UCN, NOL9, NPLOC4, SMC3, INO80C,
UXT, TMEM106A, RPP21, LINGO4, BASP1, PRPH, CAT, TBC1D31, GDF7, RFT1, CD300LD, POMT2, SPPL2C, NIFK, APEX2, SDF2, EIF3D, PPP4R3A, LAMTOR3, SAPCD2, NCAPD3, PRPF8, TEN1, PHIP, SLC34A3,
OXA1L, DHRS13, AK7, HSPA12B, PROKR2, MIR6888, COL6A3, ARRDC5, PORCN, ZSWIM8, PRPF38B, MIR943, PHF5A, RNASEH2C, DMAP1, KRTAP9-2, ANLN, RAD23B, PTPN23, SH3TC1, RRBP1, FOXK2, YEATS4, ZCWPW2, C3orf38,
MIR548H4, MIR937, KCTD15, ILF3, PSMG3, CCDC170, KDM6B, MIR6740, GNA12, KRTAP29-1, MEGF11, PTPMT1, TBL3, TOMM70, KIF13A, KIF2C, PTK2, FLT3LG, SMN2, MTFP1, UTP20, SENP1, GLO1, ZNF28, SLC39A7,
METTL1, KIF6, MIR128-2, PAFAH1B1, ACSF2, USP37, ANKZF1, RICTOR, ZPR1, PIK3R4, FXN, PSMB5, EVI2A, MIR4311, METTL2A, ITM2A, MIR6864, POLR1A, LGALS9C, BARD1, CERS2, MED4, TGFBR1, ORAI1, UBE2H,
GBGT1, TPGS1, TRMT5, MCRIP2, ISYNA1, DPF2, PPRC1, PSME3, ST8SIA6, SMARCA2, ABCC5, YPEL5, LRRD1, SIN3B, SUGT1, SARS2, UBXN7, STK4, SRR, ART1, ERGIC3, GMPPB, CCL21, ABCG8, TRIM58,
AXL, MIR6849, PRPF31, POTEG, ADAM23, RPS13, CAPN3, UQCRC2, CIAO3, RRP15, PLCE1, GGCT, UBOX5, TMED2, CALML3, IFITM1, SKA2, VN1R1, EIF2S2, KDM3B, HOMER3, SCN1B, PIGW, ATP5ME, DDOST,
CNTN2, TUBE1, KRT6C, CHKA, MIR1178, CCDC9, MIR520D, IMMT, PCDHB16, SRCAP-AS1, SUN5, DOCK4, VPS16, RNF144B, DDX46, MTREX, CDH3, GID8, MIR548A1, PLEKHJ1, ADAMTSL5, OR2V2, ADGRF3, ATAD3A, ZNF324B,
KLHDC8A, TUBG2, PI4K2A, CACNG3, EIF3M, ING1, CCDC106, OPALIN, CAPG, MGAT1, NCBP2, OBSCN, DTD1, MEAF6, C3orf62, ELMO2, XYLT2, PSMC6, PSME3IP1, TRIM35, MCMBP, FPR1, THBS3, FAM186A, ZNF250,
TCF3, CLTA, PLCD3, GGA3, PCNA, TIMM50, MIR8072, GRAMD2B, PGD, CARHSP1, DDX52, INO80B, WRAP73, DLG5, MMP8, SYNPO, DYNLL1, OR4F6, MED27, POTEH, GPR143, MIR6877, TARP, ZBTB32, NAA10,
RPL27, GNG10, DDX5, PLCH2, FOXJ3, SPPL2B, GALK1, RASSF8, RBM27, PROS1, ATP5F1A, SRSF8, CACNB1, SLC27A5, MIR4739, PRDX1, MIR6800, PLPP2, PPIF, PRPF39, AGXT, MIR1470, CPA3, DDX49, PI3,
PDE6G, SP1, NCLN, ENAH, TAF13, FLYWCH1, IGF1R, FSCN2, GGPS1, CDKN2D, POLG, MATK, STK10, PIGL, ERF, RABGGTA, CMTM8, MANF, VPS13D, LHX1, DHDDS, ACTR8, MCL1, DARS2, MIR4646,
MIR4521, EXOC1, NOC4L, RHOT1, MIR4509-2, RGS7, NUF2, CCDC61, CLEC17A, MIR6727, HAUS7, RAB11FIP4, SYNRG, ELOB, CLCF1, WDR3, SIGLECL1, HMGXB3, MEAK7, HELZ, PLCD1, HEXIM2, MIR6865, MED6, HPR,
PDIA5, MIR1305, SUPT16H, FAM110C, NME3, EIF2B4, ANAPC1, CENPI, MIR6785, ST3GAL4, SLC12A4, EIF5A, TSSK4, MKI67, SNRNP200, NOMO1, CFAP58, OR6A2, CHAD, SV2A, SPATA3, GALM, PACSIN2, NIP7, PRSS3,
NOP9, TOM1L1, THAP1, MAP6, POLA1, PPP1R10, MIR638, BCL3, BCL7C, OMP, WDR75, MIR6737, ZNF425, MIR6851, NTNG2, HGS, RABEP1, RET, SPI1, MED18, PRUNE1, SCG2, TNR, C19orf47, MMP26,
TAF8, TMEM107, SAP130, GTF2E1, SLC5A10, MRPL2, CTAGE15, IRF2, NMD3, B3GALT1, NDUFS8, LMO1, CTCF, MIR339, SRSF11, SREK1, GTF2B, EOLA1, LRP3, TSACC, POLR2I, MIR6799, CCDC125, VIRMA, TM4SF20,
DCTN5, TAF15, DOLPP1, USP17L11, TMEM237, TANGO6, RNF113A, BRD9, A1BG, DNASE1L2, HPS3, RPL36AL, MCHR1, RUVBL1, MBOAT4, CLEC19A, MTBP, SART3, ACP5, SLC25A42, MIR4784, PRSS57, RAD52, CGB1, HDAC5,
PDCD2L, SPANXN3, ACTR6, NAA38, GLIPR2, RLIG1, RPL30, UBALD2, MRPL36, HCAR1, RPP30, PIERCE2, VPS28, STX18, SLC4A8, LCN15, BLOC1S2, PTCH1, SMC5, MIR614, TAMM41, FOLR1, BCCIP, FAM157A, MIR6782,
ANO9, EFR3B, FMNL3, DAO, PCDHGA8, CRLF1, TBC1D30, MORN4, EFNA3, CINP, POLD2, SMARCD2, GGNBP2, MIR4448, KCNMB1, SSH1, ARSG, TOX, CCDC22, ANKRD13B, DCTN4, CST1, CRKL, STAU1, PHB2,
LASP1, SUZ12, RPS16, NPTX1, GAD2, TTC28, UROD, MUSTN1, TTC19, WDR74, LYPD3, SLC25A45, TUT1, RNPEP, MIR6866, USP54, HDGFL2, BCL2A1, KIF20A, TM6SF2, ZCCHC7, SSH3, LRRC58, MAGEB6, MIR1228,
TAS2R7, KCTD11, DPY30, RASGRP4, SLC7A5, SEC61A1, DARS1, C1D, ASAP3, CNGA4, UBE2A, TMEM150A, RPL18A, MZF1, TTI1, MIR4649, EVPL, SMIM9, LCP2, ANKRD2, CIRSR, FANCA, OTX2, ZNF512B, TBC1D28,
GOLPH3, FRS3, TSFM, CAND1, CIMIP2A, LRRC25, RRS1, MIP, MED31, MRPL47, PRB2, SMC6, EEFSEC, PDZK1, TFAP4, OR5T3, COG2, DPY19L3, MAP3K3, SAMSN1, HAUS1, LINC02902, TBC1D3, MED22, MASTL,
USP43, MAL, PRPF38A, MIR4667, MTHFD1, FUT8, TBC1D29P, METTL2B, CENPL, KIFBP, RTF1, MAMDC4, RAB10, FAM219A, SLC25A16, LIN37, C1QC, MMD, DISP2, CYB5R4, IL12RB1, SGCA, KRTAP4-11, CEND1, ANGPTL4,
POLR2E, ADGRG7, MUC5B, NCBP3, TRAPPC9, MIR200A, MIR6885, MED29, TNK1, TAF9, ENTREP3, MIR7515, MIR6784, LMO3, ASB10, TTC7A, CSRNP3, SMAD6, METRN, PISD, MIR4760, AGRP, ZBTB9, RABL2A, KRTAP10-12,
CDC50A, RNF111, ZNF155, JPH4, NRDE2, ICE2, LCN12, SLC25A39, CHODL, ZBTB39, KRTAP3-1, LRRTM1, UCHL5, DDX27, MIR193A, MDM4, CILP, MAN2B1, MIR519A1, RHOT2, ARHGAP12, GHRHR, ZNF286B, CPA4, MYADML2,
ACBD4, SARNP, BARX1, MIR4690, MPND, ASL, LHX5, SGTA, NECAB2, THOC5, MYL7, TBX4, RRM1, TKTL1, SLC25A29, LMAN2, IGFBP1, PIM3, TXNDC9, SLC22A17, NEDD9, MIR4430, EDDM3B, CDH22, CHAC1,
UAP1, EDF1, TOR2A, CENPO, RASEF, BNIP3, GSTZ1, IL22, GPR19, C17orf78, SUPT6H, SON, MIR4262, LGALS9, SLC25A26, TMEM127, NDUFAB1, LFNG, TMIGD1, IMP3, EPM2AIP1, EMID1, ETF1, CEACAM19, VSTM2L,
FAM117B, FFAR4, TLCD3A, MIR7106, CCDC85A, TUBG1, NDC1, MMP19, GPN1, EID1, PAGE1, SYS1, MIR6748, MIR320B1, REPS2, TPM3, AFAP1L2, THAP11, PLSCR4, PYROXD2, ANAPC10, SNTG2, SLC12A5, MIR3185, XPO1,
XG, PML, SPAG8, DLX1, CRIPT, MIR3661, NT5C1B-RDH14, RBBP8, AGO2, PSMB2, RPL7A, TNRC6C, ZGRF1, SNX9, PDCD6IP, MAK16, ERBB2, MED21, PLEKHM2, NEURL4, PGGT1B, UNC119, TAS2R3, SUPT4H1, GOLGA4,
UNC13D, RPUSD4, PHACTR3, DSC3, KRTAP20-2, TSSK6, FXYD7, MAPRE1, SHOX2, NDUFA6, SEPTIN2, OAZ2, SIPA1L3, NAA30, FAM169A, SNX32, CEACAM4, DLL4, RPSA, ELP5, GRB2, PFDN6, NSRP1, GATD1, EIF3A,
SLC1A5, POP4, PREB, LMF1, SIRPG, SLC25A35, SH3BGRL, DUXA, NFYA, PRC1, TNFRSF10D, FADS1, TMEM132D, OR1N2, CPSF6, AP3D1, RPLP1, MIR5695, MIR140, CDK9, TAF12, YME1L1, GNPDA1, OSCAR, SETD1A,
YJU2B, ZEB2, RETREG3, GPR37L1, C8orf33, POP5, HOXA5, PTX4, MIR6870, KMT5B, PSD4, CHMP4B, BRI3BP, PPP1R3F, RANBP3, SMPD3, THUMPD3, PRSS23, HPS1, CST8, DYNC1I2, ZNF551, NRN1L, TARS2, KIF19,
PCSK2, H2AB1, EXOSC4, EFCAB3, INTS6L, MIR6791, MAVS, N4BP3, PNO1, CFAP91, LARP6, VPS39, MIR548AC, ACTR1A, ZNF181, DUSP28, HASPIN, CRYL1, ZNHIT1, RIIAD1, DUS3L, KRTAP19-6, STAP2, MTHFSD, CENPU,
VMA22, PLD5, OSTC, STRN, DHRS7C, PTCD2, DYNC1LI1, MIR497, RLN3, TUBB2A, SMIM22, SSTR2, RCSD1, SLF2, TEX10, TMEM121, MEIS1, ERBB3, SNAPC5, CFAP53, TENM4, SRSF7, RBSN, FNDC11, SLC68A1,
RPE, RBM23, MIR6868, PPFIA1, PRDX3, MIR30D, SELP, SF3B4, BSN, NDUFB4, POLR3K, PDZD7, PRMT2IP, KLHL20, TEX13C, TTC31, SLC12A6, ARF3, PTPN9, DROSHA, AEBP1, RAD51AP2, DDX55, MIR4728, LILRB2,
SMPD4, C10orf95, MIR4304, HSPA5, FBLIM1, CDC6, GPSM2, FOXK1, MIR4666B, SDCCAG8, HES6, TMEM39B, SLC33A2, SH2D7, NDUFB3, CABLES1, MARS1, LYRM4, MIR3652, CD2BP2, NUP85, CFDP1, OGFOD2, MIR4525, RHBDL3,
THG1L, EIF3F, GAR1, KDM4A, MYBL1, TAS2R31, KCNK16, AKT1S1, SLC26A5, NUP188, DNM1L, SERPINA9, POLR2K, MIR2392, PSMD2, ANXA8L1, LINC02901, H2AC14, FBXL5, CARS1, ZNF584, NCAPH, TIMM44, OSGEP, CLDN22,
SET, KRT13, MAF1, WSB2, SPRY4, MAP3K21, SNAP23, MIR521-1, SNW1, ACR, ABT1, TRIM63, ADRA2A, MRPL18, SNX8, KRT23, WFIKKN2, F2R, VIT, MIR24-1, LMOD1, CALCR, FOLR2, DMRTC2, BUD13,
LRPPRC, JAG2, FTCD, RAB2B, LIFR, ANAPC2, POLR2D, TRPV6, SYCE3, CHRM3, MIR5706, HARBI1, UNC45B, TRIAP1, SGPP1, MRPL10, HGC6.3, RPS19BP1, TREM2, TEX26, NARS1, PNPLA4, ZBTB38, RAC3, SERPINA11,
MIR8080, CNOT1, SCGB3A1, MIR342, KRT15, DYRK1B, SSBP2, SAYSD1, INCENP, RARRES2, MIR5703, MIR1237, VPS45, RHOXF2B, MRPS25, RCBTB1, HDAC6, ZBED10P, CAPS, PSMA4, ZNF541, MESD, RBFOX3, FSAF1, EIF3K,
RACGAP1, OR52H1, B3GNT5, MT1H, EPCAM, USP6, XRCC3, SLC16A5, MLYCD, CNRIP1, CBARP, TIMM13, ASH2L, DONSON, MIR8070, KRT24, MIR422A, PPDPF, DHPS, SRP19, ANXA2R, HAUS8, CST4, EYA2, MIR6795,
DUSP26, IPO11, ADCY3, SF3B3, AFG2B, PIF1, ALOX5, MYH7B, MIR22, ENY2, SNRPG, STRADA, SLC40A1, SNX24, TLCD3B, ANK1, C8G, PURA, USP49, ZBTB8B, WNK1, DHX36, RAP2A, NDRG2, OR10P1,
GSTT2B, LETM2, RFC4, KIR2DL3, NOL4L, TLDC2, BACC1, SCARF1, NUP210, UGT2B10, OR2T29, ECHS1, PGCKA1, NKAP, MIR153-2, FBXO40, CSF2RA_X, INO80, PPP1R16B, TBCC, SLC26A2, NLRC3, SUSD1, MRPS10, KLHL31,
PPFIBP1, NMRAL1, NUP43, RIN2, IFFO1, ACVRL1, FSTL3, PLIN2, FBXO48, CPNE5, MRPL50, MIR3189, MRPL12, AXDND1, MIR30A, SYDE1, ACP4, MAMDC2, TNS1, PRR19, DNAJB14, ZNF579, THEMIS2, PSCA, UBE2Z,
MIR7111, LUC7L3, EID2, FBXL19, NPTXR, TSEN2, EBF4, ZNF513, PARVG, DHX38, COPS5, OPHN1, ADRA2B, OR4K2, SPTLC1, SIGLEC5, DPP4, NDUFS2, DUSP4, MIR518B, PSMD8, CFAP206, GRWD1, WNK4, CLEC2B,
MIR6124, DCPS, DZIP3, DAZ1, CERS1, SDC1, WDR59, CD44, ULK1, AATF, MRPL45, ALKBH7, RPS21, DPP9, KCNJ1, XDH, HS3ST3A1, MIR6131, MAP2K7, DIDO1, MDK, POLR1C, NOLC1, ATAD1, MIR4726,
MYL6B, RAB41, GPR151, PPP2CA, COX7B, ABHD8, PRPF40A, PEMT, ZNF454, NDUFS7, GTF2F1, LIG1, AHCY, KRR1, OR4E2, UNC5C, GNB1L, INPP5K, PNMA5, KRT10, DOCK8, ITGB4, MFAP1, LINC01465, SPHKAP,
HBE1, NCCRP1, ELOA3BP, WDR25, ZNF100, ALDH1A3, SLC9A6, RPS3A, COG1, ACOT6, JAM3, POLR1H, GSTP1, MLC1, LYPLAL1, DENND2C, MIR6875, IL9R_X, NDUFB5, COPS3, GKAP1, SORL1, CMTR1, HUWE1, BTN3A2,
CFAP221, ACSS1, HIPK2, SSU72, VRK1, COPRS, EYA1, ECI1, BTG2, EXOSC9, TSLIG3B, IL5RA, DACT3, EMX1, MIR210, TTLL3, MIR23A, TMX2, UGT2B7, CHRAC1, MIR5191, MIR6500, RPS15A, BCL2L10, CDIN1,
SRFBP1, TSPAN15, MIR5699, OGFOD3, MSMB, KCNQ1, HLA-DOB, NGRN, PLIN5, UBE2D3, GPR148, F8A1, ARID3B, ADCY1, SCP2D1-AS1, SPATA18, ING2, NSFL1C, MIR1234, DTD2, RIPPLY1, RPAP2, DFFB, OIP5, MIR4278,
ENTREP1, TMIGD2, ADAM33, GPR31, MIR6775, EXD1, CHST1, TUBGCP5, ATP10A, MIR5701-1, SLC5A6, DDX24, GDF9, ARPC3, PRR7, TBC1D5, SAAL1, MRPL39, MIR4297, GAS7, MIR634, MIR4692, ACTL6A, GSTCD, CRYAB,
AOC2, AGTR2, TADA1, LAMTOR2, SNX11, CYP2F1, WDR5, GALK2, IFNA6, MIR23C, MIR4251, ZNF543, TAF6, PFDN5, DPH3, FBXL6, ZNF329, MIR592, ZNF304, TBC1D8, TMT1B, KIF4A, FZR1, RASSF1, NCBP1,
GDAP2, MIR1231, LYZL1, CDCA3, PPP1R12C, MIR6867, UBTF, MIR4279, MIR526B, SP5, MIR1471, PLEKHA8, AIFM1, MIR637, GTF3C5, MIR941-1, ADD2, ATOX1, P2RX2, MAP2K4, FRMD3, PCNT, PLA2R1, MIR5694, MIR4707,
MIR4480, MIR516A1, MIR92A1, MIR6089, MIR2278, MIR5685, MIR214, MIR548J, MIR95, MIR4256, MIR4505, MIR1295A, MIR4276, MIR3928, MIR4650-1, MIR6082, MIR7156, MIR3912, 100616353, GLYATL1, MIR6841, MIR4475, PIP4K2B, MIR1469, MIR4634,
PEX2, MIR4325, MIR4773-1, MIR544B, ICA1, KIAA1755, AGK, MIR3166, MIR3161, ZNF101, SPARC, MIR2053, HORMAD2, LIMD1, PIGO, MIR6746, EMP1, MIR7851, MIR3689D1, C1orf216, MIR3619, GSTA5, MTNR1A, H4C16, ZNF239,
DUS2, SYT6, ZNF280B, PHACTR2, SECISBP2L, AUTS2, MKNK2, QKI, ATP11C, DSC2, HSD3B7, SMCO3, MVB12A, MIR4431, PRAG1, DLK1, CPTP, RUFY2, IGF2BP3, ACAT1, KRTAP9-8, AP1M1, MIR4675, CXCL11, MAP10,
NCR1, TRPC5OS, SEMA3A, RIMBP3, OR11L1, TNIK, LOC391322, MAN2A1, PTGDR2, RPRM, FER, KCNA2, MIR3127, TNRC6B, ROR2, OR13H1, SFTPA2, TAS2R43, MIR548V, PSAT1, SLC44A1, NTAQ1, PRR23B, SLC36A4, OR5M3,
MIR5188, MIR608, MIR129-2, RNASET2, MIR3606, RPL22, ZNRF2, ROR1, H3C10, CYP4B1, EGLN1, RASSF4, ZBTB44, PSME2, ELMO3, KRTAP22-2, SNRNP70, OR5K4, GSTA2, C1QTNF6, DLK2, DYNC2I2, MIR191, TM9SF3, ANGPT2,
STON2, EAF1, CARD18, UBE2E2, ACSL5, VSIR, PRDM6, DLGAP5, WDR19, CARD16, EXOC3L2, FLOT1, FEV, ZSWIM2, KCNB2, TMEM25, COL20A1, MIR324, UCK2, SPTBN1, MIR3147, ANGPTL2, TLCD2, STING1, C20orf173,
DHX57, NXF3, SMARCB1, CNPY1, NANOG, IDNK, HYAL4, SPINK7, SPOPL, PWWP3B, SLFNL1, DNAJB11, SYTL2, COL27A1, ZNF705A, GAA, PKDCC, CHRNE, TRPV1, ACTBL2, TYSND1, MIR6842, TMEM59, CFAP97D1, NOA1,
IPPK, NDUFAF1, AFF4, NHERF2, MIR133B, MIR7153, FAM168B, TMTC3, PFKFB2, MIR767, MIR4636, PLA2G4E, LINS1, UBAC2, MREG, COL11A2, CCN2, MIR596, C1orf174, ACAD9, ELOVL6, COBLL1, BSDC1, KCNJ15, PRKX,
GPRIN2, DYNLT3, LGALS8, EPYC, C6orf120, ZNF43, PPP1R3A, ZNF585B, PPP1R1B, HLA-DRA, SLC41A1, MIR548H1, DMAC1, UQCRB, UFM1, HLA-V, AIP, ENPP4, BIRC3, SERPINB12, ABHD3, LRRC74A, ADGRB1, DYNLT5, KLHL5,
RASGRP2, SERPINA3, IFIT2, SH2B2, PRRX2, LAMC1, ATPAF1, B3GAT3, PRAF2, IDUA, ZSCAN23, PABIR1, FIBCD1, GATD3, SLC39A9, DAG1, LPAR2, ELAC1, CSNK2A3, CYP4F11, ARG2, GPBAR1, APOBEC3B, HHIP, CCL27,
FRRS1, ZNF318, DHX35, SEC23B, RYK, CD46, MIR4320, KHSRP, C2, OR5P2, TMEM47, VSTM4, PRKAA2, TEX11, ABRAXAS2, PSORS1C2, YWHAE, CRYBB2, TM4SF1, SCD, STC1, PSMB9, OSBPL2, IRS4, ASPM,
CRTAP, MIR3188, RABEPK, MON1A, SLC37A2, MIR3145, LPCAT1, NETO1, COX7A2L, ZSCAN5A, ZNF475, MIR4452, BBOF1, CTDSPL, SOX17, ULBP2, RAD51C, OXCT2, CREB1, HPRT1, ARV1, SOX1, ACE, PPP1R3D, LRRC1,
GFOD2, NOX5, DEFB112, THRB, RUNX1, H4C9, H2AP, NPPB, MIR6859-1, GPRIN3, MAGEB5, TIMM10B, CSMD3, ZBTB20, FAM43B, ATOSA, F8, C12orf57, CEBPB, MTRES1, CEP83, MIR8063, FRMD6, TIAM1, ZFYVE26,
C10orf55, MAN2C1, HOXC9, CIMAP1C, KRTAP6-3, EPB41L4A, HOXD4, OLFM3, PLAT, H2BC9, ACVR1B, DENND1C, JAKMIP1, SHISA7, NOS1, GPRC5A, RUNX1T1, TRIOBP, ZNF713, STK26, PKD1L1-AS1, PDYN, CNPPD1, CNOT7, VDAC2,
MYL5, GDE1, DEPDC5, RCBTB2, ITPRID2, SYNJ2BP, PLXND1, CORT, TRIM42, PIPOX, BFAR, CCNDBP1, MAP7D3, VPS13A, GPR32, SLC39A8, ZNF320, GTPBP1, SAMD10, PRPSAP2, OR2B6, ACSL4, L3MBTL3, COX17, MLKL,
C15orf40, TMTC4, DCUN1D3, SLC6A14, GZMB, WASHC5, ATP6V1C1, MDP1, AKR7A3, PADI4, SCML1, DEDD, ABCC4, ZFTRAF1, MIR548AA2, GBP6, ATP13A5, MIR429, NAB2, SYCN, MIR548Y, CCDC150, MAB21L1, C11orf68, CAMP,
KCNA4, CCDC28A, MIR18B, DPH7, SKI, MCHR2, ELN, ARHGAP32, DUOX2, CHADL, HOATZ, BEX5, CCDC177, MIR657, CACNA1D, RNF125, UGP2, DNHD1, LGR5, SETDB1, MIR19B2, RFXANK, KRTAP6-1, GIPC2, H1-1,
NTN4, BPI, MBOAT7, ARIH2, RNLS, BEX2, SDC2, RAPSN, NPHS1, EPHA7, KRT74, KRT27, HNRNPA3, TMEM216, FGFBP3, PABIR2, ZC3H11C, CDC37L1, CAPZA3, CLCNKB, DMAC2, DSEL, KLHL4, OR51A2, LUZP6,
TRPC5, MTHFD2L, PSMF1, DCAF17, MYO1B, ACOT2, KCNK5, ACADM, MIR6786, ANGPT4, PROX2, EHD3, FBLN2, EVC, OR8H3, BMF, HTT, KLC2, MIR1200, ATG5, PLAAT1, CEACAM1, GAS8-AS1, MAST2, LRRC36,
TRIM62, TIMM17A, PRRG2, PLEKHA1, KATNBL1, NACAD, MYO1C, SLC10A1, NOTCH4, SHB, IL21, GLYR1, ACOT8, MIR380, TAS2R46, FSHR, HABP2, CCL2, TBL1Y, TAB1, CLCN2, GOT1L1, SLC22A3, ADGRG4, ITCH,
SAMTOR, SLC9D1, GPR153, GDPD2, NFATC1, PPIC, MIR4474, CD53, NHS, PRKG1, ABCD3, SLC30A8, DHX34, DYNC2H1, PTPRJ, TEX29, VRTN, LRP5L, TSPYL4, GCDH, NFIA, ESD, RTN4, ANKS3, AKAP19,
HES4, ISG20L2, SLC35E4, GUCY1A1, AKAP12, KPNA1, PPP5D1P, CYTH4, EEIG2, ASAH2B, LARGE1, DCAF15, DGKD, ZNF223, EVX2, IFI30, LEKR1, BID, RSPH4A, ETV5, ATP5MC2, RHEBL1, NRF1, PTH1R, KRT20,
LRRC17, ANKRD61, PLSCR2, KMT2E, HNRNPM, SENP3, NAAA, FREM1, ZNF891, CCDC6, TGFBR3L, PEX3, SH3BP1, MIR892A, DIRAS2, RBKS, CPM, TNIP2, PKP2, TNFRSF14, ANKRD9, PSTPIP2, CATSPERQ, STPG4, MIR1297,
C1QTNF4, MTIF3, AK4, LRRIQ1, VPS8, DGCR6, BBOX1, MIR7976, MTMR9, ARID1A, OGA, ETV7, OTUD6B, TSLP, DPP8, GSKIP, PPP1R12B, RBFOX2, TLR8, CCDC66, RNF34, MPPED2, LGALS1, OSTF1, OR51S1,
NBEAL2, DNAH14, CSTL1, COLQ, PDGFRL, MRAP2, PRR30, HEG1, ABCF3, ZNF319, MIR4652, CBX3, MRRF, GPR6, BAIAP2L2, DENND11, CR1, MIR1197, TLR10, CFAP47, DOK6, IFNA1, DDTL, B3GNT4, RUNX3,
PCBP4, EBF3, PIGM, KIAA0930, ACAN, ERO1A, SNX17, GBP3, APOE, COL19A1, ABHD16A, BDNF, GP2, MIR1539, TSHZ3, CASTOR1, VWC2L, SHISAL2A, PHEX, KRTAP5-8, C4orf51, ZNF322, ENTPD6, GBP2, DRC10,
NUTM1, ZNF787, ZNF552, ADGRL2, CD151, ZNF823, HHATL, SLC9B2, NUPR2, TSHZ2, GABBR1, NUDT7, OLFM2, CD1C, MROH6, NOAZFP, COLGALT2, SACS, MAN1C1, RIOK3, HJV, PCDHGC3, OR8G5, KHDC1L, CAMKMT,
DIABLO, ZDHHC6, THBS2, ANKRD30B, TMTC1, MIDN, HTR1F, INTS10, SNTB1, FABP4, H2AC12, KRTAP10-10, KDM5B, WRNIP1, CASS4, LYG1, STK38, CUL3, ADGRE5, VSIG8, SEMA6A, NEUROG2, NDC80, KRTAP19-1, MIR4799,
FGF1, NDST1, FAM120B, PALM2AKAP2, KRABD2, STXBP6, FSD1, TSC2, KCTD13, FBXO42, COL6A5, ANKRD1, MSL3, FBXW11, IFFO2, MPV17L2, ZNF32, DTWD1, GPATCH3, ERC2, PASK, DNAJC5G, RAG2, FAM220A, CEP41,
SLC2A8, PANX1, TIA1, EPS8L1, GRK5, KLK13, RGS20, NYX, FRG1, LPCAT4, CCAR2, SIGLEC7, OR52E2, DLGAP3, NANP, CA5B, ANXA10, GNPDA2, JRK, NANOGNB, SERPINB3, ASRGL1, HBS1L, MIR595, MIR4671,
SLC4A5, MPZL1, KRTAP12-1, OR4Q3, ZFP37, RFTN2, PTF1A, BRCC3, NDRG3, RPS4X, F11, SMIM19, ALDH1B1, TOPAZ1, POLR3D, NRAS, TANK, NSUN5, BCL11B, IL37, INSYN2B, C1QTNF2, SLC1A1, ASF1A, IDH3G,
LAMA4, PDLIM5, CCDC54, KRTAP9-1, EPS15, MIR4313, RARB, PUM2, SPDYE5, DHRS4, CALR, MSX1, RPGRIP1L, RNF212, FBXW10, FAAP100, TLE1, LCE3B, BAALC, SLC13A1, DEFA5, TMED5, CISD2, LPCAT2, RDH10,
EPHA2, DOCK3, KRABD1, DHX40, RBM24, THTPA, HSD11B1, ARLN, MIR21, EGR4, TTLL2, DPP6, MIR519C, SENP7, 693151, BAX, SETDB2, C3orf70, TARS3, TMPRSS6, PRCP, TIPARP, MIR3117, MLXIP, KANK3,
MIR8053, PCTP, GRK2, COMMD10, B4GALNT1, TMEM117, ZNF169, KCNH8, CRAMP1, ITGAM, PTN, GAL3ST3, COL28A1, MIR877, LSM12, LAP3, PRH1, NAXD, SUCLG2, IGLL1, ASB4, USP17L15, MIR651, WDR70, MIR1277,
CYP11A1, PGBD3, OLFM4, WDR6, ZNF263, SLC38A8, DGLUCY, RNF145, GPR156, SEMA3E, POM121C, WDR49, PTPN22, HLA-DRB5, APAF1, MIR450A2, PRDM14, PTPN4, PRSS54, CCNB3, HNRNPD, KCNJ4, DAW1, PLEKHA2, TMEM221,
B4GALT7, CERK, MIR3927, ADRB3, TRIM49D1, MUCL3, EOMES, MITD1, PCMT1, DDI1, MALT1, LCE3C, ZNF227, PHLDB1, CSF3R, PAQR7, SIKE1, SESN2, TMEM230, MIR4287, ENG, SACK1E, FZD7, SBK3, ATP10B,
ATXN2L, INSL4, APRG1, KIAA0319, ENPP2, OR2G3, MIR3689F, RBPMS, MAP4K3, DRC1, MIR4472-2, CDH4, RASL10A, TFPI, TCF7L1, BGN, MEGF6, TRAF5, ZNF778, DIAPH3, ZNF106, PTTG1IP, LRRC55, GMNN, C3orf22,
RNF150, UBA3, UBXN4, NAT8B, MAP3K13, LSP1, PMAIP1, PIGV, NPHS2, CCL28, MIR548AG1, TWSG1, HOXC13, TLNRD1, ARHGAP29, CASQ2, PPP4R1, MIR6734, RPL36, GET1, ARHGAP35, MEP1A, ZNF165, ADGRF1, CCDC88C,
KIF9, STEAP3, FRAT1, CLIC5, PEX1, DENND6A, CDR2L, HSPA8, PEX7, HCCS, NME6, KDM1A, FCHSD2, CLDN10, PAH, KL, NT5E, SLC13A3, CA5A, ZNF404, WFDC13, RAB33B, IQSEC2, LINC01588, CXCL10,
RFX1, IFNW1, ARMC9, P2RY10, ZNF462, EVA1B, LUZP4, MIR8083, COL11A1, ADAD1, MIR181B1, FAM181A, CIMIP1, PPHLN1, MAGEA8, KRTAP10-4, MLX, NEXN, H2AC6, SHF, TRARG1, PLPP7, NPAP1, GDAP1, CD200R1,
C1orf198, CABP1, TAS2R39, MIR3689E, ACAD10, TIGAR, POMGNT1, CLEC14A, APBB1IP, ARPC1B, RNF121, AGBL4, SPG11, CKMT1B, CNOT4, ACSS3, ARRDC1, MIR575, CDCP1, TMEM39A, TRPC1, SOWAHB, LRRTM3, CHAMP1, CLUH,
CLTCL1, PLCL2, ALPP, SGF29, MIR551A, CCNG2, METTL9, YY2, MIR3134, CCDC183, ATAD3B, MIR29C, DEFB128, STOML3, GRHL3, NT5C2, CDK5R2, CACNA1S, CA1, PIWIL4, MPC2, MTMR2, OR8G1, PRAMEF18, ARHGAP45,
SPOCK3, NBPF11, SRA1, RAB5A, PUS3, HNF4A, ATP6V1C2, MIR9-1, GABRA4, ZNF764, BPTF, MAD2L1, KMT2D, SMIM29, TSPAN18, MIR3139, AMPD1, NOD2, ATAD2, HES1, SMPDL3B, LRFN1, AGER, DPH5, GALNT1,
CTAGE6, MIR1299, IL17RA, SNX1, COX5B, SETD7, OR8S1, FOCAD, SNX6, CRIP2, TCF24, GIGYF2, PALS1, MRPS9, SMOC2, ATP1B4, OLFML2B, SLC2A2, ATP7B, ZCCHC3, DDIT4, GLIPR1L2, YWHAQ, HYCC1, OR10J3,
TAS2R9, LIN7B, TBC1D7, MIR4748, CFAP299, TRAF3IP2, CAPN5, DXO, HOXB1, MAD2L1BP, RIGI, PDP2, CSRNP2, GZF1, RASSF9, CYRIB, MIR449A, ZNF566, KIF21B, RPS5, CETN1, CASP9, LMLN, C8orf44-SGK3, TTC4,
CCDC15, FASTKD2, CREM, MIR299, ZNF582, TDO2, TRIM7, FOXD4L1, KIT, CSAG1, ZDHHC4, SRCIN1, MIR100, NUDT16L1, GGA1, LY6G6C, CIBAR1, CSNK1G1, VMA21, ITGB1, TAPBP, DAPL1, ARF5, TAS2R30, NR2F2,
TMEM229B, CXCL3, PRR21, MIR4487, MAGEC3, ATP10D, TTC34, HERPUD1, GAP43, MISO1, MTFMT, LATS1, ZNF80, 100422970, ARID4A, SRGAP2, FAM20B, SLC35B2, PIWIL1, SBF1, UNC5CL, SLC5A5, RTL6, KLF5, HSPA12A,
MANEAL, CUL5, ZNF142, NALF1, MIR5586, OR2J2, IL6ST, FUT9, TRIP12, DNPEP, RIT1, FIGLA, DGKI, ASAP2, OSBPL6, STAU2, PLPPR5, CNN1, LLPH, CACNG2, EMG1, DYDC2, STK24, ATXN7L2, KAAG1,
ZNF479, MIR6855, MAGI1, AP2S1, PDE8B, SLC48A1, RBP2, IGSF9, ZNF853, IFRD1, CCL11, CREBBP, BABAM1, TOP3B, MIR1302-5, S100A6, SHISAL2B, CD96, UQCRQ, SPATA31E1, ZNF511, MORC4, SRSF6, MIR7159, KRTAP13-1,
GJA9, AHR, FECH, EDN2, TSPYL6, RASA3, ATP1B3, SCYL1, TMEM165, ZBTB41, RMC1, P2RY6, CYP17A1, MAGEB16, RTN2, RAP2C, GPLD1, SPANXN5, PYGM, NME7, EPHB3, SPPL3, CLEC18B, MIXL1, TMEM273,
TIMM21, SFRP1, NIBAN2, NRP1, COPZ1, UBE2K, EYA3, B3GNT3, AAMP, CORO7, ZNF680, FCGR2B, SLC9A1, LYZ, RFC1, ACKR2, PSG3, TEDDM1, MIR586, FGD6, MIR517C, OXSM, EPPIN-WFDC6, RBM4, SLC35G1,
KTN1, CDC42, PRSS2, TLCD1, MOB2, SBF2, RIPPLY3, MIR650, GCNA, LEP, KNDC1, PRPS1, GAL3ST2, AGFG1, HTRA3, ARHGAP21, TEX264, PRR13, ARF6, ZNF684, CDC73, ZSCAN30, ARRDC3, FEM1C, THBS4,
EXOC5, SERPINA5, SLC35G5, OR5H6, RAB11A, KLK7, PIAS2, H2AB3, ZFP36L1, MIR5010, RGS10, WTAP, EHMT2, RALGAPA1, CBFB, TNFAIP3, UTP4, PRAMEF20, NRGN, ZNF217, PARD3, STIP1, TMEM37, S1PR5, TSPAN5,
ZNF232, MIR6807, PTPRCAP, RPL21, KSR1, RBM47, PTPN14, BPY2C, MIR6827, PCDHAC1, NDUFAF6, TMCC2, MIR5689, SPEG, CAV3, MAP4K4, MIR548AM, MAS1L, AP2M1, TAFA5, FAXC, HS6ST1, RAB5C, LACTB, MIR4719,
CATSPERD, DEUP1, TEX46, REG4, FCHO2, NR2F6, CALM1, PTEN, MOSPD2, MYO9B, RNF146, RAB35, hsa-mir-3669, 100302165, MIR1908, TP53, PLXNA1, RBM5, KIRREL1, BCL6, SPOP, TSC1, LATS2, H2AB2, TAOK1,
IFNA13, NF2, PDCD10, AMOTL2, FRYL, CAB39

Cells: A-549 (Non-Small Cell Lung Adenocarcinoma Cell Line)
Setup: Drug Exposure, 5 Days, JQ1 1 µM
Phenotype: response to chemicals
